GSE67266_5_v_4_etoposide_mouse
Mus musculus (genes given as human orthologs), Harmonizome dataset RummaGEO Drug Perturbation Signatures

wt mock 6h rep mock/dmso replicate /variation vs mk2/2 ko mock 6h rep mock/dmso replicate /variation mk2/3 (RummaGEO, )

Study: GSE67266
Link: https://rummageo.com/term-search?q=GSE67266
Set type: drug perturbation
Association: gene-drug perturbation associations by differential expression of gene following drug perturbation
Measurement: gene expression by RNA-seq

Increased expression (18):
- PRRG3 (proline rich and Gla domain 3)
- TNMD (tenomodulin)
- IDE (insulin degrading enzyme)
- FAM174B (family with sequence similarity 174 member B)
- MAB21L2 (mab-21 like 2)
- NNT (nicotinamide nucleotide transhydrogenase)
- DLK1 (delta like non-canonical Notch ligand 1)
- IL17RD (interleukin 17 receptor D)
- WDFY1 (WD repeat and FYVE domain containing 1)
- AMOT (angiomotin)
- LHX6 (LIM homeobox 6)
- IMPACT (impact RWD domain protein)
- DRD5 (dopamine receptor D5)
- COL6A6 (collagen type VI alpha 6 chain)
- WNT5A (Wnt family member 5A)
- HEMK1 (HemK methyltransferase 1, mitochondrial release factors N(5)-glutamine)
- LHX8 (LIM homeobox 8)
- STEAP3 (STEAP3 metalloreductase)

Decreased expression (5):
- PAFAH1B2 (platelet activating factor acetylhydrolase 1b catalytic subunit 2)
- ITIH2 (inter-alpha-trypsin inhibitor heavy chain 2)
- RPL29 (ribosomal protein L29)
- MAPKAPK2 (MAPK activated protein kinase 2)
- MAPKAPK3 (MAPK activated protein kinase 3)
